# BRD-K73155123_-666_HA1E_6.0_h_10.0_um

Organism: Homo sapiens
Source: Harmonizome dataset LINCS L1000 CMAP Signatures of Differentially Expressed Genes for Small Molecules
Set type: small molecule perturbation
Association: gene-small molecule associations by differential expression of gene following small molecule perturbation
Measurement: gene expression by L1000 assay

Increased expression (62):
- 1060P11.3
- ACKR3 (atypical chemokine receptor 3)
- ADD3 (adducin 3)
- ADIRF (adipogenesis regulatory factor)
- ARHGAP29 (Rho GTPase activating protein 29)
- ARMCX1 (armadillo repeat containing X-linked 1)
- AZGP1 (alpha-2-glycoprotein 1, zinc-binding)
- BCL11A (BCL11 transcription factor A)
- CA2 (carbonic anhydrase 2)
- CD200 (CD200 molecule)
- CD24 (CD24 molecule)
- CPE (carboxypeptidase E)
- CRABP1 (cellular retinoic acid binding protein 1)
- CRABP2 (cellular retinoic acid binding protein 2)
- DDIT4 (DNA damage inducible transcript 4)
- DDX17 (DEAD-box helicase 17)
- DIPK1A (divergent protein kinase domain 1A)
- DOK5 (docking protein 5)
- EPAS1 (endothelial PAS domain protein 1)
- FCGR2B (Fc gamma receptor IIb)
- FRZB (frizzled related protein)
- GNG11 (G protein subunit gamma 11)
- H1-2 (H1.2 linker histone, cluster member)
- H2AC6 (H2A clustered histone 6)
- H2AC8 (H2A clustered histone 8)
- H2BC12L (H2B clustered histone 12 like)
- H2BC5 (H2B clustered histone 5)
- H2BC8 (H2B clustered histone 8)
- H4C11 (H4 clustered histone 11)
- HMOX1 (heme oxygenase 1)
- HSPA6 (heat shock protein family A (Hsp70) member 6)
- IGFBP2 (insulin like growth factor binding protein 2)
- IGFBP5 (insulin like growth factor binding protein 5)
- IKZF1 (IKAROS family zinc finger 1)
- JAG1 (jagged canonical Notch ligand 1)
- KCNJ2 (potassium inwardly rectifying channel subfamily J member 2)
- KLK5 (kallikrein related peptidase 5)
- KRT19 (keratin 19)
- LPAR6 (lysophosphatidic acid receptor 6)
- MAP7 (microtubule associated protein 7)
- MAPKAPK5 (MAPK activated protein kinase 5)
- MSMB (microseminoprotein beta)
- MTHFD2 (methylenetetrahydrofolate dehydrogenase (NADP+ dependent) 2, methenyltetrahydrofolate cyclohydrolase)
- MTSS1 (MTSS I-BAR domain containing 1)
- NOL3 (nucleolar protein 3)
- NPTX2 (neuronal pentraxin 2)
- PCK2 (phosphoenolpyruvate carboxykinase 2, mitochondrial)
- PDGFRA (platelet derived growth factor receptor alpha)
- PTPRO (protein tyrosine phosphatase receptor type O)
- RAPGEF5 (Rap guanine nucleotide exchange factor 5)
- RGCC (regulator of cell cycle)
- RGS5 (regulator of G protein signaling 5)
- RNASE1 (ribonuclease A family member 1, pancreatic)
- SAT1 (spermidine/spermine N1-acetyltransferase 1)
- TFPI (tissue factor pathway inhibitor)
- TFPI2 (tissue factor pathway inhibitor 2)
- TNFAIP6 (TNF alpha induced protein 6)
- TRD (T cell receptor delta locus)
- TRDV3 (T cell receptor delta variable 3)
- VEGFA (vascular endothelial growth factor A)
- XIST (X inactive specific transcript)
- ZSCAN18 (zinc finger and SCAN domain containing 18)

Decreased expression (35):
ANXA5, ATP6V0E2, BST2, CADM1, CDH2, CDK6, CEACAM1, CFLAR, DKK1, EIF4G1, FBLN1, FLNA, FPGS, GALNT2, GMDS, GOLM1, GPC3, H1-0, HOXC6, IL6ST, LEF1, LTBP3, MAN2B1, MATN2, MSRB2,
PCM1, PIK3R1, PPIF, RAD23B, STXBP1, STXBP2, TMEM164, TNC, UBE2E1, ZYX
